Experiment: EMX2 DEFICIENCY MOUSE GSE10216 CREEDSID GENE 634 DOWN
Species: Mus musculus (genes given as human orthologs)
Database: ChEA3 benchmark signatures
Content: genes that go down after a single transcription factor is knocked out, knocked down or overexpressed (GEO study)

Genes (230):
ACAT1, ACTR6, ADH1A, ADH5, AIMP1, AKR1A1, ALDH1A1, AMHR2, AMPD2, ATP5F1A, ATP5F1B, ATP5F1C, ATP5F1D, ATP5F1E, ATP5IF1, ATP5MK, ATP5PB, BAG1, BEX1, BIRC2, BLOC1S5, BTG1, C1QTNF12, CACYBP, CASP6,
CASP8AP2, CAT, CBLN1, CCDC90B, CCNE1, CCT4, CCT5, CCT6A, CDC20, CDC42EP3, CEP43, CETN2, CHCHD10, CHCHD4, CHMP4B, CHRAC1, CHTF8, COL4A1, COX5A, COX6C, COX7A2, COX7A2L, COXFA4, CPE, CRY1,
CSE1L, CTSH, CXXC5, CYC1, CYCS, DDX39A, DDX3Y, DEK, DHX15, DNAJA1, DOCK11, DPY30, DSTN, ECT2, EEF1B2, EIF3I, FDX1, FKBP3, FKBP9, FLNB, G3BP2, GALK1, GCSH, GKAP1, GLRX5,
GPX4, GRHPR, GRPEL1, H2AZ1, HADH, HEY1, HINT1, HIRIP3, HNRNPA3, HSD17B10, IDH1, IGF1, IGFBP3, ITGA8, JUND, KCTD14, KDM3A, KIF22, KIF26A, KLHL13, KRT18, KRT8, LAMTOR1, LDHB, LGR4,
LPL, LSM3, LSP1, LUC7L3, MACROH2A1, MAD2L1, MAP1LC3A, MDH1, MDH2, MDK, METTL9, MEX3C, MFF, MICOS10, MORF4L2, MRPL12, MRPL22, NACA, NAE1, NCAPG, NDUFA5, NDUFB4, NDUFB9, NDUFC1, NDUFC2,
NDUFS6, NDUFV1, NDUFV2, NEDD4, NR5A1, NSMCE1, NUDCD2, NUF2, PBK, PBX3, PCOLCE, PEBP1, PGAM1, PHB1, PHLDA1, PKIG, PLA2G4A, PLAGL1, PLS3, POLR1C, POLR2G, POLR2L, PPP1CA, PRKD1, PSENEN,
PSMA2, PSMA7, PSMB3, PSMB4, PSMC3, PSMD6, PTGES3, PTGR1, RBP1, RNF128, RNH1, ROMO1, RPL11, RPL13A, RPL17, RPL22, RPL38, RPL4, RPL7, RPLP2, RPS21, RPS24, RPS25, RPS27A, RPS27L,
RXRB, SARAF, SARNP, SBK1, SDHB, SEC61G, SELENBP1, SEMA3C, SHROOM3, SIRT3, SIVA1, SLC12A2, SLC25A39, SLIRP, SMARCA1, SMC1A, SMIM13, SNORD104, SNRNP25, SNRNP27, SNRPD2, SNRPE, SOD1, SPSB4, SRP14,
SRP19, ST6GAL1, STMN1, STT3B, SUCLG1, SULF1, TBCA, TLE1, TMEM178A, TMEM263, TMTC4, TNS3, TOMM20, TPI1, TSC22D1, TSHZ1, TUBB2B, UBE2E1, UBL3, UBQLN2, UBXN1, UQCC5, UQCR11, UQCRC1, UQCRC2,
UQCRH, VDAC3, WDR3, WNT4, WT1
